SB-743921
Homo sapiens, Enrichr library LINCS L1000 Chem Pert Consensus Sigs

Set type: genes differentially expressed after treatment with a drug or compound
Resource: https://maayanlab.cloud/sigcom-lincs/#/Download

Up-regulated or higher (243):
ADRM1, TGFBI, NDC80, PSMA7, ACTN1, RGS10, RARRES1, CLASRP, MS4A3, CLIC1, RUBCNL, GAL, HMG20B, NXF3, ITGA5, PRKAR2B, SDC3, RUVBL2, PDE4A, CDKN3, REEP5, TNC, EREG, PLK1, U2AF1,
LPL, SH2B3, SMTN, ANXA3, LHFPL6, CDCA3, TPBG, COCH, DKK1, BAG2, MYBL1, POLR3G, FXYD5, MT1H, LOXL2, RABEP2, RTCA, CDC20, UBE2S, EBNA1BP2, SLC39A8, ST6GAL1, RPS27L, L1TD1, KIF20A,
ZYX, ANXA1, ITGA6, MT1X, PSMD9, MRPL2, TFF1, RRP1B, MT2A, PCNX4, FSTL1, PIEZO1, COX4I1, ATP5PD, DIRAS3, TPM1, CCNB1, SLTM, MYB, ANKRD27, ALCAM, COL4A5, UTP14A, GPRC5B, DLC1,
NANOG, F3, RPL26L1, FGF13, INHBB, SCUBE2, SLC7A5, NELL2, HSP90AB1, TCL1A, LIN28A, EBAG9, CXCL3, AURKA, CLGN, MT1HL1, NTS, GLIPR1, PTX3, PLK2, XK, CTSZ, DNAJC2, CUX2, MSN,
FASTKD1, SERPINA5, MMP9, ZDHHC11, TSPAN4, BUB1, ARL4A, USP13, DLGAP5, TBC1D1, HACD1, ATP5IF1, CCN1, ASAP2, MTIF2, OSBPL3, HNRNPD, CXCL2, OLFM4, STAR, CSGALNACT1, FOSL1, BUB1B, DEPDC1, PTTG1IP,
KIF23, CPSF6, NAP1L3, CAB39, CETN3, SENP6, BCAT1, SFPQ, SNAPC1, KPNA2, TMEM158, PODXL, CAVIN1, ZCCHC14, JMJD6, KIF5B, MOK, PTBP2, SAP30, ESF1, LBR, MED1, P3H2, EMC8, SAFB2,
CCNA2, LMO4, MYO5A, CAV1, TPSAB1, LRRC59, CEP83, ANPEP, SMC4, LARS2, PEBP1, COL18A1, CCT6A, AMZ2, MPHOSPH6, RELB, ACTC1, CAV2, TIMM13, CUL1, TGFB1, SCD5, EMP3, GAS2L1, ITGB4,
NMU, STEAP3, JADE2, CDCA8, ACTN4, LEFTY1, TARP, GTF3A, MARK4, SDC2, TUBB6, NNMT, SLC35F2, PSMD12, UPF3A, MT1G, NUP93, LSM7, CES3, ALDH1A3, SPAG5, MFSD12, COTL1, DDX10, ZNF512B,
DDX39A, FNBP1, NT5E, EIF3B, TPSB2, MT1E, NES, DLK1, BIRC5, CA2, NECTIN3, SMARCA4, PHLDA1, RRS1, SEC62, TRIM14, LSM5, MT1F, RPS6KA2, EPB41L4B, PPP3CA, TIMP1, SAP18, BIK, SOX9,
PCDH9, SACM1L, CXCL1, NACC2, POSTN, KIF14, FAM171A1, PSRC1, NOP16, ECPAS, RGCC, AXL, NPTX2, POLR3E, CENPE, SATB2, HNRNPA2B1, CCNB2

Down-regulated or lower (248):
RHOBTB1 CXCL10 TUFT1 CAMK2N1 ADM HLA-B KRT7 IDH1 SULF1 DEPP1 BACH1 SFTPA2 HS3ST1 PGK1 MSMO1 KRT19 ATF3 KDELR3 TOMM70 CDC45 SSPN FEN1 TMEM97 CYB5A HOXA5
HLA-F AKR7A3 PON3 DDIT4 PLIN2 LAMP2 AHR MBP PTP4A3 PFDN5 MTMR11 RASGRP1 SMAD1 CREB5 AP3M2 MME HBP1 FBXO3 WSB1 PEX11B TMEM165 WWTR1 PMM1 PGD EED
CHEK2 IFNGR1 HSPA1A COG5 MCM3 IFIT1 IDI1 TXNDC9 IGFBP5 P4HA1 UNG TMEM45A THBS2 EMX2 SPATS2 SFTPB MXI1 TRIB1 WFDC2 IRF9 TNFSF10 SMPDL3A RFC2 GSPT2 RAD51AP1
INHBA IRF1 NOP53 AKR1C1 C1S MAGED1 BNIP3 TCEAL1 VLDLR CADM1 FOXJ3 EAPP ENO2 STMN2 ANK3 DNAJB1 PFKM COBLL1 EGFL6 HADH TSPAN6 OPTN RNMT ASPN GOLT1B
PCP4 WEE1 L1CAM GADD45B AKR7A2 HMOX1 GINS1 DTL RAD9A LUM AKR1B10 TUG1 CDK2 SOX4 MLLT11 PSAP MSH6 PPP1R3C KCNJ15 ZSCAN18 ALDOC CCNE2 NAMPT ATP9A GOLGA7
ZNF410 TOP2A CDK1 ASCL1 THOC5 FGG TFDP2 QPCT PLTP TM7SF2 SLC25A6 TMED10 RGS4 POLR2J2 BEX4 RNF128 VPS72 CRYL1 RPS4Y1 HOPX CD99 HMGA2 AKR1C2 ECM2 DUSP5
MTHFD2 VCAM1 IFI44L RGS2 TCIM UBE2A HES1 SNAP25 ATP6V1D MCM6 BMP2 DCN KRT13 STAT1 SLC16A4 AMACR EFNB3 MAPK1 CRIP1 CCNF PCNA GUCY1A1 IDH2 MXRA5 RPL10
COL3A1 B4GALT5 INSIG1 AHCY SINHCAF MCM5 UBQLN2 CDK2AP2 HSPA6 TAF7 RETREG1 P4HA2 OSER1 SLBP S100A14 TMEM51 TOPBP1 BET1 SRP54 MCM2 KDM5D LYZ ATAD2 YPEL5 BANF1
CDCA4 FOSL2 MDK TACSTD2 ATP1B1 HILPDA UBE2C NDRG1 C1R TYMS MYH10 NISCH HBB LBH SPON2 RRM2 CLDN4 ZWINT AQP3 BNIP3L DNAJB9 LPCAT1 ERGIC3 APOBEC3G PGM1
ALDH1A1 NEDD9 UCP2 ECHDC2 HELLS ALDH3A1 TMEM176B TBX3 FIS1 PCLAF TCEAL9 SPINK1 SST HPGD AKR1C3 TOR1AIP1 TMEM106C NUSAP1 IFI6 GNPDA1 ID4 DCAF16 NREP
